Organism: Homo sapiens
Source: Enrichr library LINCS L1000 Chem Pert
Set type: genes differentially expressed after treatment with a drug or compound
Resource: https://clue.io/

Up-regulated or higher (135):
- LGALS8 (galectin 8)
- UBXN1 (UBX domain protein 1)
- VDAC1 (voltage dependent anion channel 1)
- CSNK2A2 (casein kinase 2 alpha 2)
- SKAP2 (src kinase associated phosphoprotein 2)
- ZNF185 (zinc finger protein 185 with LIM domain)
- CDC25B (cell division cycle 25B)
- OSBPL1A (oxysterol binding protein like 1A)
- NPC2 (NPC intracellular cholesterol transporter 2)
- KLF7 (KLF transcription factor 7)
- RAP1GAP (RAP1 GTPase activating protein)
- RSRP1 (arginine and serine rich protein 1)
- ZDHHC7 (zDHHC palmitoyltransferase 7)
- HMOX1 (heme oxygenase 1)
- MINDY1 (MINDY lysine 48 deubiquitinase 1)
- STX7 (syntaxin 7)
- CD24 (CD24 molecule)
- MAP1LC3B (microtubule associated protein 1 light chain 3 beta)
- ARL8B (ARF like GTPase 8B)
- YBX3 (Y-box binding protein 3)
- SLC25A6 (solute carrier family 25 member 6)
- SERPINF1 (serpin family F member 1)
- ARMCX1 (armadillo repeat containing X-linked 1)
- GAB2 (GRB2 associated binding protein 2)
- ATP6AP1 (ATPase H+ transporting accessory protein 1)
- GNS (glucosamine (N-acetyl)-6-sulfatase)
- DNAJB2 (DnaJ heat shock protein family (Hsp40) member B2)
- SNCA (synuclein alpha)
- HDAC5 (histone deacetylase 5)
- RAB31 (RAB31, member RAS oncogene family)
- RGS10 (regulator of G protein signaling 10)
- HOOK2 (hook microtubule tethering protein 2)
- UBE2B (ubiquitin conjugating enzyme E2 B)
- NEAT1 (nuclear paraspeckle assembly transcript 1)
- AKR1C2 (aldo-keto reductase family 1 member C2)
- KYNU (kynureninase)
- PDGFC (platelet derived growth factor C)
- ZYX (zyxin)
- AHNAK2 (AHNAK nucleoprotein 2)
- CCNG2 (cyclin G2)
- NPC1 (NPC intracellular cholesterol transporter 1)
- PAPSS2 (3'-phosphoadenosine 5'-phosphosulfate synthase 2)
- ABCC3 (ATP binding cassette subfamily C member 3)
- RIOK3 (RIO kinase 3)
- TFPI (tissue factor pathway inhibitor)
- FOXO4 (forkhead box O4)
- GABARAP (GABA type A receptor-associated protein)
- RAB9A (RAB9A, member RAS oncogene family)
- VAT1 (vesicle amine transport 1)
- GPX4 (glutathione peroxidase 4)
- AMDHD2 (amidohydrolase domain containing 2)
- CA12 (carbonic anhydrase 12)
- KLF6 (KLF transcription factor 6)
- HEXA (hexosaminidase subunit alpha)
- SLC7A11 (solute carrier family 7 member 11)
- EIF3F (eukaryotic translation initiation factor 3 subunit F)
- ALDH3B1 (aldehyde dehydrogenase 3 family member B1)
- ESD (esterase D)
- EIF4B (eukaryotic translation initiation factor 4B)
- MME (membrane metalloendopeptidase)
- POLD4 (DNA polymerase delta 4, accessory subunit)
- GPX3 (glutathione peroxidase 3)
- RELB (RELB proto-oncogene, NF-kB subunit)
- FTH1 (ferritin heavy chain 1)
- CTSB (cathepsin B)
- H2AC6 (H2A clustered histone 6)
- KLHL24 (kelch like family member 24)
- SULT1C2 (sulfotransferase family 1C member 2)
- PDK4 (pyruvate dehydrogenase kinase 4)
- CUTA (cutA divalent cation tolerance homolog)
- SLC6A15 (solute carrier family 6 member 15)
- ATF4 (activating transcription factor 4)
- SLC16A6 (solute carrier family 16 member 6)
- GAS6 (growth arrest specific 6)
- HTATIP2 (HIV-1 Tat interactive protein 2)
- IL18 (interleukin 18)
- CTSA (cathepsin A)
- AKR1C1 (aldo-keto reductase family 1 member C1)
- HMGCL (3-hydroxy-3-methylglutaryl-CoA lyase)
- TCTA (T cell leukemia translocation altered)
- NUPR1 (nuclear protein 1, transcriptional regulator)
- GTF2IRD1 (GTF2I repeat domain containing 1)
- SYF2 (SYF2 pre-mRNA splicing factor)
- CLTA (clathrin light chain A)
- SLC38A1 (solute carrier family 38 member 1)
- HEBP1 (heme binding protein 1)
- FXR1 (FMR1 autosomal homolog 1)
- STX1A (syntaxin 1A)
- ENPP2 (ectonucleotide pyrophosphatase/phosphodiesterase 2)
- H2BC5 (H2B clustered histone 5)
- ZC2HC1A (zinc finger C2HC-type containing 1A)
- SQSTM1 (sequestosome 1)
- NEU1 (neuraminidase 1)
- TRAPPC6A (trafficking protein particle complex subunit 6A)
- RETREG2 (reticulophagy regulator family member 2)
- WDR45 (WD repeat domain 45)
- GAA (alpha glucosidase)
- IGBP1 (immunoglobulin binding protein 1)
- NOP53 (NOP53 ribosome biogenesis factor)
- TNIP1 (TNFAIP3 interacting protein 1)
- IRS2 (insulin receptor substrate 2)
- CRIP1 (cysteine rich protein 1)
- GADD45A (growth arrest and DNA damage inducible alpha)
- FOXO3 (forkhead box O3)
- HBP1 (HMG-box transcription factor 1)
- TSPAN4 (tetraspanin 4)
- RRAGC (Ras related GTP binding C)
- ZFP36 (ZFP36 zinc finger CCCH-type)
- MNT (MAX network transcriptional repressor)
- SELENOP (selenoprotein P)
- SWAP70 (switching B cell complex subunit SWAP70)
- PDXK (pyridoxal kinase)
- GRN (granulin precursor)
- DDIT3 (DNA damage inducible transcript 3)
- TP53I3 (tumor protein p53 inducible protein 3)
- GPNMB (glycoprotein nmb)
- MAFF (MAF bZIP transcription factor F)
- FAM50A (family with sequence similarity 50 member A)
- CAMLG (calcium modulating ligand)
- GNPDA1 (glucosamine-6-phosphate deaminase 1)
- HS1BP3 (HCLS1 binding protein 3)
- PAN2 (poly(A) specific ribonuclease subunit PAN2)
- RRAGD (Ras related GTP binding D)
- MGLL (monoglyceride lipase)
- ZNF277 (zinc finger protein 277)
- TSC22D3 (TSC22 domain family member 3)
- GPR137B (G protein-coupled receptor 137B)
- TPP1 (tripeptidyl peptidase 1)
- PGLS (6-phosphogluconolactonase)
- SCNN1A (sodium channel epithelial 1 subunit alpha)
- SNHG32 (small nucleolar RNA host gene 32)
- LGALS3 (galectin 3)
- SDCBP (syndecan binding protein)
- SRD5A1 (steroid 5 alpha-reductase 1)
- LETMD1 (LETM1 domain containing 1)

Down-regulated or lower (139):
- ABAT (4-aminobutyrate aminotransferase)
- ACKR3 (atypical chemokine receptor 3)
- AK4 (adenylate kinase 4)
- ALDH18A1 (aldehyde dehydrogenase 18 family member A1)
- ARL4C (ARF like GTPase 4C)
- ATAD2 (ATPase family AAA domain containing 2)
- ATP1B1 (ATPase Na+/K+ transporting subunit beta 1)
- CADM1 (cell adhesion molecule 1)
- CASP8AP2 (caspase 8 associated protein 2)
- CCL2 (C-C motif chemokine ligand 2)
- CCNA2 (cyclin A2)
- CCND2 (cyclin D2)
- CCNE2 (cyclin E2)
- CDC25A (cell division cycle 25A)
- CDC6 (cell division cycle 6)
- CDC7 (cell division cycle 7)
- CDK1 (cyclin dependent kinase 1)
- CDK2 (cyclin dependent kinase 2)
- CDKN2A (cyclin dependent kinase inhibitor 2A)
- CEACAM1 (CEA cell adhesion molecule 1)
- CEACAM6 (CEA cell adhesion molecule 6)
- CENPU (centromere protein U)
- CKB (creatine kinase B)
- CNN3 (calponin 3)
- COL15A1 (collagen type XV alpha 1 chain)
- COL4A5 (collagen type IV alpha 5 chain)
- CSE1L (chromosome segregation 1 like)
- CTPS1 (CTP synthase 1)
- CXCL1 (C-X-C motif chemokine ligand 1)
- CXCL10 (C-X-C motif chemokine ligand 10)
- DDIT4 (DNA damage inducible transcript 4)
- DDX21 (DExD-box helicase 21)
- DHFR (dihydrofolate reductase)
- DNMT1 (DNA methyltransferase 1)
- DTL (denticleless E3 ubiquitin protein ligase adapter)
- EIF1AX (eukaryotic translation initiation factor 1A X-linked)
- EREG (epiregulin)
- FABP1 (fatty acid binding protein 1)
- FABP5 (fatty acid binding protein 5)
- FANCI (FA complementation group I)
- FEN1 (flap structure-specific endonuclease 1)
- FGFR3 (fibroblast growth factor receptor 3)
- FGFR4 (fibroblast growth factor receptor 4)
- FKBP14 (FKBP prolyl isomerase 14)
- GBP1 (guanylate binding protein 1)
- GINS1 (GINS complex subunit 1)
- GINS2 (GINS complex subunit 2)
- GNG11 (G protein subunit gamma 11)
- GSTM3 (glutathione S-transferase mu 3)
- HAT1 (histone acetyltransferase 1)
- HELLS (helicase, lymphoid specific)
- HK2 (hexokinase 2)
- HNRNPAB (heterogeneous nuclear ribonucleoprotein A/B)
- HS3ST1 (heparan sulfate-glucosamine 3-sulfotransferase 1)
- ICMT (isoprenylcysteine carboxyl methyltransferase)
- ID1 (inhibitor of DNA binding 1)
- IDO1 (indoleamine 2,3-dioxygenase 1)
- IGFBP3 (insulin like growth factor binding protein 3)
- IGFBP5 (insulin like growth factor binding protein 5)
- IGL (immunoglobulin lambda locus)
- IL32 (interleukin 32)
- ITGA4 (integrin subunit alpha 4)
- ITGA6 (integrin subunit alpha 6)
- ITM2A (integral membrane protein 2A)
- KAZN (kazrin, periplakin interacting protein)
- KIF20A (kinesin family member 20A)
- KPNA2 (karyopherin subunit alpha 2)
- LAPTM4B (lysosomal protein transmembrane 4 beta)
- LEF1 (lymphoid enhancer binding factor 1)
- LGR5 (leucine rich repeat containing G protein-coupled receptor 5)
- LIG1 (DNA ligase 1)
- LIMCH1 (LIM and calponin homology domains 1)
- LMNB1 (lamin B1)
- LRIG1 (leucine rich repeats and immunoglobulin like domains 1)
- LRRC59 (leucine rich repeat containing 59)
- LUM (lumican)
- MAK16 (MAK16 homolog)
- MCM10 (minichromosome maintenance 10 replication initiation factor)
- MCM3 (minichromosome maintenance complex component 3)
- MCM4 (minichromosome maintenance complex component 4)
- MCM5 (minichromosome maintenance complex component 5)
- MCM6 (minichromosome maintenance complex component 6)
- ME2 (malic enzyme 2)
- MMP12 (matrix metallopeptidase 12)
- MRTO4 (MRT4 homolog, ribosome maturation factor)
- MSH6 (mutS homolog 6)
- MYBL2 (MYB proto-oncogene like 2)
- MYCBP (MYC binding protein)
- NAA15 (N-alpha-acetyltransferase 15, NatA auxiliary subunit)
- NCAPD3 (non-SMC condensin II complex subunit D3)
- NCAPG2 (non-SMC condensin II complex subunit G2)
- NLRP2 (NLR family pyrin domain containing 2)
- NME1 (NME/NM23 nucleoside diphosphate kinase 1)
- NOLC1 (nucleolar and coiled-body phosphoprotein 1)
- NOP16 (NOP16 nucleolar protein)
- OAT (ornithine aminotransferase)
- PAICS (phosphoribosylaminoimidazole carboxylase and phosphoribosylaminoimidazolesuccinocarboxamide synthase)
- PBK (PDZ binding kinase)
- PCNA (proliferating cell nuclear antigen)
- PDE4B (phosphodiesterase 4B)
- PDGFRA (platelet derived growth factor receptor alpha)
- PEG10 (paternally expressed 10)
- PHGDH (phosphoglycerate dehydrogenase)
- PIK3R1 (phosphoinositide-3-kinase regulatory subunit 1)
- PLOD2 (procollagen-lysine,2-oxoglutarate 5-dioxygenase 2)
- POLE2 (DNA polymerase epsilon 2, accessory subunit)
- PPP1R3C (protein phosphatase 1 regulatory subunit 3C)
- PRKAR2B (protein kinase cAMP-dependent type II regulatory subunit beta)
- PRKD3 (protein kinase D3)
- PRMT1 (protein arginine methyltransferase 1)
- PSPH (phosphoserine phosphatase)
- RANBP1 (RAN binding protein 1)
- RFC3 (replication factor C subunit 3)
- RFC5 (replication factor C subunit 5)
- RFX5 (regulatory factor X5)
- RGS2 (regulator of G protein signaling 2)
- RRM2 (ribonucleotide reductase regulatory subunit M2)
- SDC2 (syndecan 2)
- SELL (selectin L)
- SFRP1 (secreted frizzled related protein 1)
- SORD (sorbitol dehydrogenase)
- SPTSSA (serine palmitoyltransferase small subunit A)
- SRM (spermidine synthase)
- SRSF7 (serine and arginine rich splicing factor 7)
- TBC1D4 (TBC1 domain family member 4)
- TFDP1 (transcription factor Dp-1)
- TFF3 (trefoil factor 3)
- TFRC (transferrin receptor)
- TIAM1 (TIAM Rac1 associated GEF 1)
- TIMELESS (timeless circadian regulator)
- TK1 (thymidine kinase 1)
- TMEM47 (transmembrane protein 47)
- TNC (tenascin C)
- TSEN2 (tRNA splicing endonuclease subunit 2)
- TUBG1 (tubulin gamma 1)
- TYMS (thymidylate synthetase)
- UCHL5 (ubiquitin C-terminal hydrolase L5)
- VRK1 (VRK serine/threonine kinase 1)
- ZWINT (ZW10 interacting kinetochore protein)

Gene set: LJP005 HCC515 24H-NVP-BEZ235-3.33
